Set: BRD-A19037878_trichostatin A_OV7_6.0_h_10.0_um
Species: Homo sapiens
Database: Harmonizome dataset LINCS L1000 CMAP Signatures of Differentially Expressed Genes for Small Molecules
Set type: small molecule perturbation
Association: gene-small molecule associations by differential expression of gene following small molecule perturbation
Measurement: gene expression by L1000 assay

Increased expression (65):
- DDC (dopa decarboxylase)
- GPC3 (glypican 3)
- IMPA2 (inositol monophosphatase 2)
- 1060P11.3
- ITM2C (integral membrane protein 2C)
- ITM2A (integral membrane protein 2A)
- CCND2 (cyclin D2)
- RAP1GAP (RAP1 GTPase activating protein)
- PCP4 (Purkinje cell protein 4)
- CDKN1A (cyclin dependent kinase inhibitor 1A)
- SIRT3 (sirtuin 3)
- ADD3 (adducin 3)
- MAP7 (microtubule associated protein 7)
- CNPY3 (canopy FGF signaling regulator 3)
- HSPA2 (heat shock protein family A (Hsp70) member 2)
- COBL (cordon-bleu WH2 repeat protein)
- SGPP1 (sphingosine-1-phosphate phosphatase 1)
- SKIC8 (SKI8 subunit of superkiller complex)
- RETREG1 (reticulophagy regulator 1)
- GLO1 (glyoxalase I)
- TSPAN13 (tetraspanin 13)
- CCDC92 (coiled-coil domain containing 92)
- PRKCB (protein kinase C beta)
- AGT (angiotensinogen)
- NDRG1 (N-myc downstream regulated 1)
- CPE (carboxypeptidase E)
- CALD1 (caldesmon 1)
- GRB10 (growth factor receptor bound protein 10)
- AQP3 (aquaporin 3 (Gill blood group))
- SPON2 (spondin 2)
- ASS1 (argininosuccinate synthase 1)
- PLPP1 (phospholipid phosphatase 1)
- TUBB2B (tubulin beta 2B class IIb)
- PDLIM1 (PDZ and LIM domain 1)
- PEG3 (paternally expressed 3)
- CCL20 (C-C motif chemokine ligand 20)
- S100P (S100 calcium binding protein P)
- NOSIP (nitric oxide synthase interacting protein)
- PLCB3 (phospholipase C beta 3)
- HSPB8 (heat shock protein family B (small) member 8)
- RAB11FIP1 (RAB11 family interacting protein 1)
- FOLR1 (folate receptor alpha)
- RBP4 (retinol binding protein 4)
- KCTD5 (potassium channel tetramerization domain containing 5)
- FBXL12 (F-box and leucine rich repeat protein 12)
- HSPA1A (heat shock protein family A (Hsp70) member 1A)
- ST6GALNAC5 (ST6 N-acetylgalactosaminide alpha-2,6-sialyltransferase 5)
- GLRX (glutaredoxin)
- TPSAB1 (tryptase alpha/beta 1)
- SIGIRR (single Ig and TIR domain containing)
- SST (somatostatin)
- PEG10 (paternally expressed 10)
- MAGEA3 (MAGE family member A3)
- ATF3 (activating transcription factor 3)
- CDH1 (cadherin 1)
- CKB (creatine kinase B)
- HBB (hemoglobin subunit beta)
- RGCC (regulator of cell cycle)
- ABAT (4-aminobutyrate aminotransferase)
- CLIC4 (CLIC family member 4)
- SLC12A7 (solute carrier family 12 member 7)
- IFNGR1 (interferon gamma receptor 1)
- HSPA6 (heat shock protein family A (Hsp70) member 6)
- GALNT6 (polypeptide N-acetylgalactosaminyltransferase 6)
- TIMP3 (TIMP metallopeptidase inhibitor 3)

Decreased expression (117):
- USP22 (ubiquitin specific peptidase 22)
- LAPTM4B (lysosomal protein transmembrane 4 beta)
- CCND1 (cyclin D1)
- LOX (lysyl oxidase)
- FHL2 (four and a half LIM domains 2)
- AKAP12 (A-kinase anchoring protein 12)
- SEC62 (SEC62 preprotein translocation factor)
- LIMS1 (LIM zinc finger domain containing 1)
- ELK3 (ETS transcription factor ELK3)
- ZBTB38 (zinc finger and BTB domain containing 38)
- ZIC1 (Zic family zinc finger 1)
- CDH2 (cadherin 2)
- SNRPE (small nuclear ribonucleoprotein polypeptide E)
- APOD (apolipoprotein D)
- NRIP1 (nuclear receptor interacting protein 1)
- HMGA2 (high mobility group AT-hook 2)
- HOXB7 (homeobox B7)
- MBNL1 (muscleblind like splicing regulator 1)
- FBN1 (fibrillin 1)
- ECPAS (Ecm29 proteasome adaptor and scaffold)
- HOXA10 (homeobox A10)
- ZNF22 (zinc finger protein 22)
- VCAN (versican)
- SUV39H1 (SUV39H1 histone lysine methyltransferase)
- KEAP1 (kelch like ECH associated protein 1)
- FOSL1 (FOS like 1, AP-1 transcription factor subunit)
- PPIF (peptidylprolyl isomerase F)
- CCL2 (C-C motif chemokine ligand 2)
- SFRP1 (secreted frizzled related protein 1)
- KPNB1 (karyopherin subunit beta 1)
- CCNB2 (cyclin B2)
- PLOD2 (procollagen-lysine,2-oxoglutarate 5-dioxygenase 2)
- DRAM1 (DNA damage regulated autophagy modulator 1)
- PIR (pirin)
- LY96 (lymphocyte antigen 96)
- CD59 (CD59 molecule (CD59 blood group))
- SEMA3C (semaphorin 3C)
- IRAK1 (interleukin 1 receptor associated kinase 1)
- PHLDA1 (pleckstrin homology like domain family A member 1)
- GANAB (glucosidase II alpha subunit)
- RGS4 (regulator of G protein signaling 4)
- TXNRD1 (thioredoxin reductase 1)
- EIF4G1 (eukaryotic translation initiation factor 4 gamma 1)
- NTS (neurotensin)
- MECOM (MDS1 and EVI1 complex locus)
- E2F2 (E2F transcription factor 2)
- KANK1 (KN motif and ankyrin repeat domains 1)
- CD163 (CD163 molecule)
- UCHL1 (ubiquitin C-terminal hydrolase L1)
- MAPK1IP1L (mitogen-activated protein kinase 1 interacting protein 1 like)
- NBN (nibrin)
- MRPS30 (mitochondrial ribosomal protein S30)
- NUP62 (nucleoporin 62)
- MRPS16 (mitochondrial ribosomal protein S16)
- CYP1B1 (cytochrome P450 family 1 subfamily B member 1)
- BHLHE41 (basic helix-loop-helix family member e41)
- GABRP (gamma-aminobutyric acid type A receptor subunit pi)
- BEX1 (brain expressed X-linked 1)
- CHMP4A (charged multivesicular body protein 4A)
- LXN (latexin)
- CDK4 (cyclin dependent kinase 4)
- JMJD6 (jumonji domain containing 6, arginine demethylase and lysine hydroxylase)
- KCNN4 (potassium calcium-activated channel subfamily N member 4)
- PTX3 (pentraxin 3)
- EPS8 (EGFR pathway substrate 8, signaling adaptor)
- DKK1 (dickkopf Wnt signaling pathway inhibitor 1)
- C1R (complement C1r)
- CFI (complement factor I)
- THBS1 (thrombospondin 1)
- TP53 (tumor protein p53)
- MDK (midkine)
- PDGFC (platelet derived growth factor C)
- TCN1 (transcobalamin 1)
- PTPN12 (protein tyrosine phosphatase non-receptor type 12)
- DUSP4 (dual specificity phosphatase 4)
- DDIT4 (DNA damage inducible transcript 4)
- MET (MET proto-oncogene, receptor tyrosine kinase)
- TLR4 (toll like receptor 4)
- AMMECR1 (AMMECR nuclear protein 1)
- PSD3 (pleckstrin and Sec7 domain containing 3)
- PARP2 (poly(ADP-ribose) polymerase 2)
- HOXB6 (homeobox B6)
- SPRY2 (sprouty RTK signaling antagonist 2)
- ALCAM (activated leukocyte cell adhesion molecule)
- PDZD8 (PDZ domain containing 8)
- PSMD2 (proteasome 26S subunit ubiquitin receptor, non-ATPase 2)
- MAP3K4 (mitogen-activated protein kinase kinase kinase 4)
- XBP1 (X-box binding protein 1)
- NFE2L1 (NFE2 like bZIP transcription factor 1)
- VEGFC (vascular endothelial growth factor C)
- SMAD3 (SMAD family member 3)
- GDF15 (growth differentiation factor 15)
- ETV1 (ETS variant transcription factor 1)
- FNDC3B (fibronectin type III domain containing 3B)
- MARCKS (myristoylated alanine rich protein kinase C substrate)
- CBR3 (carbonyl reductase 3)
- RAD23B (RAD23 nucleotide excision repair protein B)
- KHNYN (KH and NYN domain containing)
- CA12 (carbonic anhydrase 12)
- POU2AF1 (POU class 2 homeobox associating factor 1)
- GSPT2 (G1 to S phase transition 2)
- SEC14L1 (SEC14 like lipid binding 1)
- SLC7A1 (solute carrier family 7 member 1)
- CXCL12 (C-X-C motif chemokine ligand 12)
- TNS3 (tensin 3)
- TPD52L1 (TPD52 like 1)
- IGFBP6 (insulin like growth factor binding protein 6)
- MAP4K4 (mitogen-activated protein kinase kinase kinase kinase 4)
- BASP1 (brain abundant membrane attached signal protein 1)
- NETO2 (neuropilin and tolloid like 2)
- SERPINE2 (serpin family E member 2)
- CRISP3 (cysteine rich secretory protein 3)
- COL1A2 (collagen type I alpha 2 chain)
- DDB2 (damage specific DNA binding protein 2)
- EGFR (epidermal growth factor receptor)
- NPY1R (neuropeptide Y receptor Y1)
- GPRC5B (G protein-coupled receptor class C group 5 member B)
